CPC008 PC3 24H-BRD-K14711204-10.0
Homo sapiens, Enrichr library LINCS L1000 Chem Pert

Set type: genes differentially expressed after treatment with a drug or compound
Resource: https://clue.io/

Up-regulated or higher (39):
ABHD2, ACAA2, AFM, AHNAK, AP3S2, APMAP, ARAP2, ASXL2, BAZ2A, CA5BP1, CCND1, CDC14B, CDC40, CDKN2A, CEP135, CHD3, CLCNKB, DCAF11, DCAF6, DIPK2B, DNAI2, DSP, ELK4, ENPP1, GNAS,
GRB10, HEBP1, HLA-DRA, HLF, HLTF, HOXA11, IFT122, IGHM, IL16, LOC440434, SHC1, STK39, TMEM230, VAV3

Down-regulated or lower (9):
- ITGB5 (integrin subunit beta 5)
- HADH (hydroxyacyl-CoA dehydrogenase)
- NRP1 (neuropilin 1)
- DBH (dopamine beta-hydroxylase)
- DR1 (down-regulator of transcription 1)
- C6orf47 (chromosome 6 open reading frame 47)
- KNOP1 (lysine rich nucleolar protein 1)
- EDA (ectodysplasin A)
- FEZ2 (fasciculation and elongation protein zeta 2)
